Gene set: CPC006 A673 6H-cyt997-1.0
Species: Homo sapiens
Database: Enrichr library LINCS L1000 Chem Pert
Set type: genes differentially expressed after treatment with a drug or compound
Resource: https://clue.io/

Up-regulated or higher (51):
AASS, ABAT, ABCA1, ABCC3, AGL, AHSA1, AMPH, AOX1, APC2, ARHGDIA, ARL6IP1, ASGR2, ATP6V0C, BMP5, BNC2, CAPRIN1, CAPZA2, CASC3, CCHCR1, CD40, CDC42BPA, CINP, CLEC16A, CMKLR1, CRB1,
CREB3L1, CTRL, CUL9, DCAF15, DCAF8, DEXI, DPT, EPHA3, EPS15, ERBB3, ESR1, FGFR3, FOSL1, GBE1, HOMER2, IFNAR1, MAPKAPK2, MSX1, NRXN2, PGM1, PKP3, RBCK1, SLCO5A1, SOX11, TCERG1,
TSPAN3

Down-regulated or lower (47):
TBC1D31, PCLAF, APEH, VIPAS39, KLHL26, CD6, LIN7A, ASAP3, TRAM2, TOR1A, GOLGB1, FAM120A, HCG4B, CCNB1, OPLAH, BCAT2, CFAP68, NPY4R, ADAMTS2, KAT6B, AGXT, DNAJC9, DMP1, ERVMER34-1, CYSLTR2,
BLK, CUL4B, NUBP2, AFF1, DLEC1, HNRNPA3, SLC27A3, TANC2, ARHGAP19, TALDO1, CD7, DRD3, PWP1, ASMT, ANO10, GYG2, CELSR3, PCMT1, IGFBP1, ABAT, ANK2, DPF2
